# Glis1 Glycolytic H3K27Ac Facilitating GSE131491 1

Organism: Mus musculus
Source: Enrichr library RNAseq Automatic GEO Signatures Mouse
Set type: genes differentially expressed between conditions of a GEO RNA-seq study

Up-regulated or higher (250):
Tst, Kif2c, Krt6a, Notum, Vangl2, Shisal1, Krt84, Cp, Nusap1, Bub1b, Kcnb1, Tfap2a, Sall1, Hltf, G3bp2, Efna3, Slc30a4, Phactr4, Wwc1, Tbc1d30, Gramd4, Elmod1, AC109138.1, Grep1, Foxi3,
E2f8, Mroh6, Pdzk1ip1, Rassf8, Ckap2l, Sms, Prkca, Cdca2, Aldoc, Mycl, Klhdc8a, Fgfr3, Ca3, Cyp2s1, Stk32c, Spata13, Kif14, Mybl1, Il11, Pdgfb, Tmem35a, Stac2, AU015836, Adamts20, Hmmr,
Gm42674, Kif20b, Synpo, Anp32e, Dmtn, Nol4l, Urah, Krt19, Slc16a3, Mapk6, Tmem238l, Plekha2, Csrp1, Rhou, S100a3, Tjp2, Plxnb3, Ticrr, Notch1, Slf2, Rgs2, Atp5pd, Lvrn, Epop, Bace2,
Sned1, Slc13a5, Ncapg, Tpx2, Cpsf4l, Gsdmd, Fgf17, Ptch1, Kif18b, Cxcr4, Palmd, Lemd1, Ccne1, Ezr, Tns4, Lrrc8e, Nherf2, Sh3tc1, Dcpp2, Ccl2, Cdc42ep4, Il2rg, Igfbpl1, Foxq1, Ggt7,
AI854703, Bub1, Trpv5, Cep55, Tuba4a, Gadd45a, Stk32a, Sfn, Cenpe, Slc2a1, Top2a, Kif23, Nek2, Hmgxb4, Fam120c, Trim36, Ttll4, Spred1, Crocc2, Gsdmc3, Sema3c, Cd24a, Slc28a1, Pfkl, Ahr,
G2e3, Dcpp1, Ptpn22, Col7a1, Lrrc8b, Gsdmc2, Syne4, Hip1r, Uaca, Pfkp, 1810010H24Rik, Ect2, Sulf1, Cldn15, Kifc3, Elf3, Slc6a6, Apela, Tub, Clmb, Msi1, Sh3gl2, Tpi1, Chst1, Pimreg,
Sox13, Pls1, Sftpd, Papln, Hopx, Gsdmcl-ps, Vsig2, Myrf, Nrg1, Ccnb1, Greb1, Nhsl1, Carns1, Enah, Col18a1, Cadm4, Ttyh1, Krt13, Fzd10, Wnt3, Cdr2l, Slc7a1, Nes, Syt7, Trpa1,
Pld5, Gm14137, Ppl, Tnfsf9, Col9a2, Ripor3, Card10, Abca13, Nptx2, Col6a5, Nuak2, GM17420, Nasp, Tex16, Ppp2r2d, Bcat1, H2-T11-ps, Pitpnm3, Napsa, Hmgb2, Prc1, Hk2, Zfp296, Igsf9, Pim2,
Hjurp, Kcnh3, Lpar4, Antxr1, Insm1, Ctbp2, Cracdl, Slc2a3, Spag5, Ptch2, Hdac6, Ccdc141, Pmaip1, Uhrf1, Dsg3, Frmpd3, B4galnt3, Nrp2, Kif20a, Trh, Tagln2, Nr5a2, Slco3a1, Cd244a, Plxnb1,
Tff2, Naprt, Rps6ka1, Pcp4l1, Prr11, Gsdmc4, Icam1, Gpr68, Peg10, Serpine1, Tmem44, L1td1, Kel, Lsr, Plaur, Igfbp4, Plagl1, Pkn3, Nos1, Tlr2, Kif22, Hmga1, Sema3b, Tgm5, Rragd

Down-regulated or lower (250):
Abca6, Abca8b, Adam22, Adamts10, Adamts17, Adamts2, Adamts5, Adamts1, Adamtsl3, Adamtsl4, Akap13, Akr1c14, Alcam, Aldh3a1, Alx4, Amy2a5, Anxa5, Arhgdib, Arhgef10, Arhgef28, Arrb1, Arsj, Aspn, AW551984, Btc, Cacna1g,
Cadm3, Calb1, Capn6, Casd1, Cavin2, Ccn2, Cdh10, Cdh11, Cdh26, Cemip, Cfh, Chn2, Clic5, Clstn2, Cntnap3, Col11a1, Col15a1, Col1a2, Col22a1, Col24a1, Col28a1, Col4a4, Col6a2, Col6a3, Cpe,
Cpq, Crim1, Csgalnact1, Cst13, Cstdc2, Ctsk, Cxcl12, Cyp2j12, Cyp2j6, Dab2, Dcaf12l1, Dcn, Ddc, Ddr2, Dkk2, Dkk3, Dmd, Dmrtc2, Dpp10, Dpy19l1, Ecm1, Ecrg4, Efemp1, Egfl6, Egr2,
Eml1, Epb41l2, Epb41l4a, Fam180a, Fas, Fbxo32, Fmod, Frmd3, Galnt10, Gask1b, Gch1, Gfra1, Gli2, Gm7887, Gnai1, Gpm6b, Gpr137b, Gpx3, Grem1, Grin3a, Gsn, Hs6st2, Hspa12b, Htra1, Id2,
Ifit3b, Igfbp3, Il17ra, Il1rn, Itgb5, Itprid1, Jam2, Kank4, Kcnab1, Kif13b, Kif21a, Klf12, Klk15, Lama2, Lamb2, Lap3, Lgals3bp, Lgals9, Lims2, Lipk, Loxl2, Lrpap1, Lrrc75a, Lrrk1, Man1c1,
Map1a, Mapre2, Ebf3, Me3, Megf10, Mfap4, Mfap5, Mgam, Mgp, Mgst1, Micu1, Mmp15, Mmp28, Mrgpre, Mustn1, Mycbp2, Niban1, Nid2, Nkain4, Npc2, Nr3c2, Ntn4, Ntrk2, Ogn, Olfm1,
Olfml1, Osbpl5, P2rx4, P4ha3, Pacs2, Pappa, Pbxip1, Pcdh10, Pcdh11x, Pcsk6, Pdgfc, Pdgfrb, Pgr, Pla2r1, Pllp, Poglut3, Postn, Prelp, Prkg1, Prss23, Prss35, Psd3, Psd4, Rab3d, Rab7b,
Rassf2, Rflnb, Rnase2a, Rnase4, Rnf13, Rpe65, Runx1t1, S100a1, Sardh, Sbspon, Scara3, Scg5, Scml4, Sdc3, Sel1l3, Sema3a, Sema3f, Serping1, Sfrp1, Sfrp4, Sgcd, Sgk1, Sgsh, Sh2d4a, Sh3bp5,
Shc2, Shisa3, Slc12a2, Slc2a6, Slc41a3, Slc66a3, Slc7a2, Slit2, Smad9, Smpdl3a, Sorbs1, Sorbs2, Sostdc1, Sp100, Spock1, Spon2, Sptbn1, Srpx, Sspn, St3gal1, St7, Steap4, Stmn2, Ston2, Susd2,
Sv2c, Sybu, Tbx15, Tcaf2, Tcn2, Thbs2, Timp2, Timp3, Tlr4, Tmem119, Tsc22d3, Tspan15, Uap1l1, Ucp2, Ugt1a6a, Ugt1a6b, Vnn1, Wnk4, Wnt2, Wnt5a, Zbtb7c, Zcchc24, Zeb2, Zfhx4

Study: GSE131491
